# CPC012 PC3 24H-BRD-K73155123-10.0

Organism: Homo sapiens
Source: Enrichr library LINCS L1000 Chem Pert
Set type: genes differentially expressed after treatment with a drug or compound
Resource: https://clue.io/

Up-regulated or higher (32):
EFCAB11 DIRAS3 DTWD1 CYP3A43 RBM15B PTK2B C2CD5 CHRNG CYP2W1 PSIP1 C1QB HNRNPH3 ELAVL1 CCR9 HEMK1 EPAS1 DIPK2B HLF RRP8 ATF1 ASGR2 HLTF ADH5 GRID2 ADAM23
CDH3 SNCA BRCA2 APEX1 HSD17B11 APEH IGFBP1

Down-regulated or lower (13):
ARID3B, CLIP1, CSNK1A1, HFE, HNF4A, HSPH1, ITCH, KCND3, LHCGR, OXCT1, TAPBPL, TMEM74B, ZXDB
